Organism: Homo sapiens
Source: Harmonizome dataset LINCS L1000 CMAP CRISPR Knockout Consensus Signatures
Set type: gene perturbation
Association: gene-gene associations by differential expression of gene A following perturbation of gene B
Measurement: gene expression by L1000 assay

Increased expression (249):
CA2, CASP2, GLUL, ENPP2, DNAJA3, SELENOP, ADIRF, PTK2, ZNF395, CCNG2, ITGA6, EIF2S3, SLC16A1, TGFBR2, SDC2, COMP, CLU, FGFR3, SLC6A8, DSE, CIAO3, CNN3, TRAM1, PERP, MAP7,
CPE, PBK, TMT1A, CAV2, CALD1, IGFBP2, TSPAN13, TIMP3, DCK, CLDND1, TPM4, EZR, MMP9, STK39, SLC38A1, HILPDA, CAV1, S100A9, MECOM, F13A1, GSTA1, PLS3, APOA1, MDFIC, CITED2,
FAM3C, EIF4G1, COXFA4L2, ADM, CD99, PRDX2, TMEM14A, S100A8, HACD3, NDUFB6, MAN1A1, ELANE, IL18, TCF4, TOMM22, TSPAN6, ID2, TMEM50B, SRSF1, TPSAB1, LOX, CTTN, CD9, AKR1C3, H1-2,
TMEM126B, GET1, ANPEP, SERPING1, HOXC6, DYNLT1, FST, CSRP3, GTF2A2, ABHD17B, ABCD3, CYB5A, EFEMP1, GDE1, PHACTR2, RGCC, HIC2, ELL2, SCAF11, MGST3, WSB1, HMOX2, SHC1, S100A2, CFD,
IDH3A, MAD2L1, RCN2, RRM2, SLC35D1, NCK1, SLBP, MYO1B, PPP1R3C, TBC1D9, TMEM230, GNAO1, CENPX, CDC42, MAPK1, CHN1, HHEX, E2F8, BLNK, NMU, HIRA, RAB1A, MRPL42, NDUFA6, PLA2G2A,
TYMS, EGLN3, FBN1, RANBP1, GAS6, CDS1, MXRA7, UFD1, ATG5, SRSF10, TNNT1, YIPF5, ARNT2, IGFBP5, PAXIP1, CEBPA, EPS8, HDHD5, RSL24D1, EXOC5, PI4KA, EMP1, RHOB, SELENOT, NDUFS4,
KRAS, AP3S1, CST3, ACTB, CEACAM6, IMPA2, CISH, HNRNPL, CHKB, NMD3, AMDHD2, MTCL1, CD164, PSMA6, NDRG1, TSPAN5, GPRC5C, RACGAP1, ETHE1, TBL1XR1, MYCBP, RC3H2, TUBGCP4, AP1S1, PHB1,
RNF14, SLC38A2, NHERF1, SYNGR3, BSG, SPRR1A, NDUFAB1, EXOSC4, ITGB3BP, PCSK6, CREBZF, ZNF652, MEX3D, SLC1A3, MRPL18, CKS2, SLC30A1, PKP2, APOC3, RAB20, CRK, TOM1L1, TMEM70, PCK1, TCL1B,
HSD11B2, F2RL1, SLC9D1, CDK2AP1, WASF1, ACOT13, CDH11, EVA1B, SCARB2, PEX3, THY1, MMP11, PRKAG2, RNASE1, NNT, SRP9, CDKN3, CAPZA2, PSMB1, IL1R2, DCAF10, KHDRBS3, FADS3, COMMD10, FZD5,
PDAP1, EIF1AX, CPA3, TTR, HEBP2, COX7B, SGPP1, PDIA4, PPL, KRT20, ATP10D, PCLAF, MARCHF7, UBE2B, TPD52L1, INSIG2, STRN3, VPS26C, TPRKB, DLG1, DBT, SNRNP25, VDAC1, FGFBP1

Decreased expression (250):
GNAS MMP7 GLOD4 SRPX DLK1 SCG5 LGALS3BP IKBKE PITX3 TNFAIP3 PRKCA SYNM PUF60 AQP3 PBX3 LAMC2 CYP1B1 OXTR MLPH NEBL RPS4Y1 DDX11 CXCL8 CXCL5 ZIC1
MSLN SRGN PLAT ADO PDZRN3 BHLHE41 MATN2 AKT3 TNFSF10 RGS1 GOLGA8H RNF167 LCN2 DNAJC12 VLDLR DNAJB1 TYRP1 IRS2 RET NAV2 PRUNE2 ICAM2 DACH1 TMEM255A NTRK2
KCNJ16 KRT7 TSPYL5 ARID4A TAC1 PNMA2 KYNU GABRP PLEKHB1 FMO2 NEFH TIMP4 RTN1 PTN GPM6B PIP FGF1 QPCT SCUBE2 CRABP1 CHST11 SPOCK2 PODXL ARMCX1 FXYD5
TGM2 SLPI COL9A2 ELF5 LXN CYP24A1 BABAM2 CYBA CAPN3 SMAD2 MMP1 FBP1 CDH3 SOX10 TAPBP NES KCNN2 PROM1 SEMA5A ARHGAP6 ANK2 ITM2A ALCAM CELF2 RGS4
GREB1 PADI2 GSDME HCLS1 PMEL UBR4 INAVA CES1 IER5 LCK CXCL1 ELAPOR1 PEG3 CHD7 ADGRL2 OLFM4 TFPI2 PTDSS1 STAT5A UCP2 MPPED2 NCAM1 CHRDL1 VCAN TRIM8
DEGS1 CCL5 COCH SELPLG SOX11 HSPA12A CX3CR1 CHGB LYPD1 ACP3 LGR5 RCAN1 PMP2 HERC5 QKI FABP7 EGR2 MAN1C1 MIA KARS1 HSPA1A C3 SLC4A4 POSTN SMARCA2
SVIL ALDH3B1 LBH PDZK1IP1 ITGA3 NKX2-2 TCIM DCX LRP4 NRIP3 PCP4 APOD TBC1D4 MUC16 IER3 KRT14 PPIF CDH2 SEMA4D PIP4K2A CCL20 MLH1 ARMCX6 DCHS1 FAM171A1
CLGN CAPN6 PRAME SOAT1 RNF144A RRBP1 RUNX3 CHI3L2 PCSK1 CDH1 KDM5D COL6A3 NFASC KLK3 SCPEP1 SOBP ST8SIA1 HOMER1 AHNAK2 SGCG VWA5A HLA-DQA1 MYO1C MYH11 GPR183
DCT CSRP1 OAS1 IFI27 TNFSF13 LRIG1 MEIS1 AGTPBP1 EPS15L1 VNN1 RIPK2 EPB41L3 SELL NAP1L2 MAL PARP8 EEF1D TACC2 FZD10 BST2 RIN2 KLK2 TNFRSF10B A2M CH25H
SERPINA1 CCL4 TNIK LRRN3 PTBP2 PTGER4 GRIA2 LIMCH1 CFB HSPA6 MLF1 TLR4 ZEB2 SLC7A7 SIDT2 MSRB2 FOSB OPTN RRAGD LINC01278 FMO1 EGR3 ZC3H12A MPDZ S100A11

Gene set: SPTBN1
spectrin, beta, non-erythrocytic 1. Spectrin is an actin crosslinking and molecular scaffold protein that links the plasma membrane to the actin cytoskeleton, and functions in the determination of cell shape, arrangement of transmembrane proteins, and organization of organelles. It is composed of two antiparallel dimers of alpha- and beta- subunits. This gene is one member of a family of beta-spectrin genes. The encoded protein contains an N-terminal actin-binding domain, and 17 spectrin repeats which are involved in dimer formation. Multiple transcript variants encoding different isoforms have been found for this gene. [provided by RefSeq, Jul 2008] (NCBI Entrez Gene Database, 6711)
Link: https://ncbi.nlm.nih.gov/gene/6711
